# Fusidic acid_A-172

Organism: Homo sapiens
Source: Harmonizome dataset Tahoe Therapeutics Tahoe 100M Perturbation Atlas
Set type: drug perturbation
Association: gene-drug perturbation associations by differential expression of gene following drug perturbation
Measurement: gene expression by RNA-seq

Fusidic acid perturbation in A-172 cell line (Tahoe Therapeutics)

Increased expression (100):
PODXL MT2A HNRNPA2B1 DST ASPH PKM CDH13 SERPINE1 PLOD2 CD44 ENO1 HSP90AA1 ABL2 ABCA1 CALR TRIO LDHA TPM3 MYH9 CENPF MACF1 HDAC9 DCBLD2 FSTL1 SPTAN1
DSPP HSP90AB1 EZR COL5A1 PALM2AKAP2 TFPI SPTBN1 MPRIP PRELID2 SAMD9 CRIM1 LAMC1 MT1X EFNA5 SMC4 STAT1 NFE2L1 MAP4K4 HIVEP2 NEK7 APP IGF2BP2 CACNA2D3 HNRNPH1 MB21D2
SRRM2 EXT1 KCNQ5 CALM1 PRRC2C CYTH3 PPFIBP1 SON ANKRD11 GBE1 DOCK5 ALCAM TOP2A LHFPL2 TAGLN2 HNRNPU ITGB1 MYOF CANX POTEF GLIS3 TPR LRRFIP1 RRM2 EGFR
ANKRD36 ANLN MAP1B ITGA2 ITGA3 BAZ1B YWHAZ AFF4 PDLIM5 RNF213 FLNA DNMBP USP9X MBNL1 IFI6 WWTR1 PLXNA2 YWHAE PTPN14 DIAPH3 MKI67 IFIT1 SMAD3 LRRFIP2 ERBIN

Decreased expression (100):
IGFBP3, VIM, GAPDH, DLG1, FBN1, COL1A2, S100A10, CD99, MYADM, MX2, LOXL2, SUCNR1, ZBTB20, PDIA3, AUTS2, AHNAK, P4HB, FTH1, HLA-B, SOD2, HSPB1, P4HA2, ABI3BP, P4HA1, UBC,
CCND1, SBF2, DIRAS3, DKK1, DPYSL3, HSPA5, INSIG1, MEIS2, ARL4C, COL8A1, LY6E, HLA-E, GPC6, ADAMTS6, POLR2A, SEMA5A, TNS3, EPAS1, RAB1A, COPB1, KRT81, PXDN, NDRG1, SERPINE2, MRPS6,
ELL2, LOC112694756, STC1, GNB4, PTMA, WTAP, FNBP1, DHRSX, FRMD5, RTN4, ANKRD10, SLC25A37, RPS15, SLC5A3, MARCKS, SCD, THY1, ACTG1, RNF168, NAV1, HLA-C, TPM1, RPL28, LMAN1, WDFY1,
SP3, BSG, KDM5B, HLA-A, KLHL24, PPIB, CLU, AP3B1, CHCHD2, ACBD3, TAPBP, WARS1, NFKBIZ, COL5A2, HIP1, COL1A1, SLC38A1, FCHSD2, ZNF609, GNAS, ATP5F1B, ARL15, PRKRIP1, RABGEF1, TIMP2
